Organism: Homo sapiens
Source: Harmonizome dataset LINCS L1000 CMAP CRISPR Knockout Consensus Signatures
Set type: gene perturbation
Association: gene-gene associations by differential expression of gene A following perturbation of gene B
Measurement: gene expression by L1000 assay

Increased expression (249):
GNAS CXCL10 IFI27 IFIT1 ATF3 ISG15 TFPI2 H1-2 IFI44L KYNU CXCL11 SNX11 PEG10 CITED2 AIM2 SERPINB2 CADM1 PTGER4 SYNGR3 IFI44 STAT1 H2AC6 BTG3 GBP1 CMAHP
CXCL9 DEFB1 MAGEA3 GCH1 TNFSF10 ZBED2 AMIGO2 ARL6IP5 IFI16 KRT19 TENT5A CHEK2 SST MAL ADM GBP2 HMOX1 PLK2 PLOD2 TNFSF4 CXADR L1CAM CLEC2B MEN1 CHGB
TOX HLA-B PFKP PMAIP1 ARHGEF3 H2BC5 IDO1 OAS2 MX1 PPA1 CD55 ANXA1 CTSC RSAD2 RTP4 XAF1 DPYD GPRC5A CCNG2 PROM1 JMJD6 FOLR1 BEX4 MFAP5 HSP90AA1
GPX3 TPM4 TRAM1 CA2 MAGEA12 KCNJ2 SNHG14 CP PAM MCM2 FHL2 LPAR6 IFIH1 HLA-DQA1 SELENOT KRT6A PELO LAMP3 GALNT14 ADAMTS1 H2BC12 CDKN1A DSTN GPR88 PRNP
S100A2 INA DEPTOR PPP1R15A KLF4 PON3 IL13RA2 BST2 DDIT3 S100A10 CREM CD14 IRF1 TRIM22 HDAC9 KRT13 TMEM140 FAM30A VSIG4 CD40 HSPA2 DSP EGFL6 ELL2 SGK1
MVP UBE2L6 MCOLN1 SLC31A2 C21orf91 SERINC1 EIF5 CTSZ WASF1 MCL1 PTPRO ZFAND5 MAGEA4 TES GNG11 ST3GAL1 EMP1 RGS16 ACKR3 CLIC4 GPNMB NPC1 CD163 CD46 SCARB2
CHAC1 PCSK2 CEACAM1 IL1RN LY96 NEU1 NDFIP1 KMO MYCN STX1A CHMP5 ARF3 DNMT3A IFIT3 PNMA2 CSRP3 PARD3 GUSBP3 CALCOCO2 ZNF281 S100A9 ATP6V1G1 SLC38A2 NMD3 ADAM10
SLC12A8 SNAPC1 NPR3 BPNT2 STC1 CCL8 ATP6V1E1 SLC35G2 NEUROD1 KRT7 TDO2 ARPC5 SPRR3 RAB33A CDH6 TMEM70 VLDLR MRPL18 ZNF654 ATP6V1D MET CCNB1IP1 ZEB2 AGAP1 GLUL
ATF4 HSPE1 SERPING1 IVNS1ABP IL32 ARMCX3 PRSS23 CD164 ASAP2 SDC4 CBX1 GLRX IFI6 TMEM126B FAM13A MAN2A1 LY6E DCBLD2 CLDN7 FNDC3B KLHL24 DUSP10 LAMTOR5 DNAJA1 ATP6V1C1
CTSB LMBRD1 WARS1 STMN2 NPTN HACD3 NSA2 IFRD2 CTTN ITM2B FOXD1 OSMR PERP RND3 GATA6 PNOC RIGI RNF130 POLG2 AMOTL2 FOXG1 PPP2R2B SGCE PDGFC

Decreased expression (248):
AKR7A2, USP7, TFF3, SRPX, ZBTB18, MYBPC1, FGFR3, ADIRF, MATN2, TARP, ID4, ATP1A2, SORD, EMP2, TTN, ZDHHC6, CXCL12, ACSL5, MSMB, APOD, PPARG, IDH2, LEF1, S100P, SIRT3,
NR2F2, LTF, WNT5A, AGR2, DPYSL3, CCNB2, DES, RAPSN, PCCA, TFF1, CHRDL1, GREB1, SMC1A, CCNF, HEPH, NTS, PTP4A2, DCXR, ANO10, THYN1, ADD3, BIN1, LCP1, PLK1, OLFM4,
FLNC, ACTA1, PUF60, TNNT1, ANXA6, NBL1, NTRK2, LRP4, PDLIM3, SERPINE2, SORBS1, G0S2, STEAP1, FASN, TCF7, SCUBE2, SRGN, CLEC11A, HMGB3, MB, TIMP4, ELN, NFIB, WFS1, AGT,
BMPR1A, NEBL, PPP3CA, LORICRIN, PDCD4, AZGP1, HELLS, TSPAN8, PDLIM5, FADS1, TUBB2A, MYL1, PRKDC, TNNI2, MAP3K5, LTBP1, HSDL2, AMH, CNTN1, TCN1, NQO1, CYP1B1, NAV3, CCL21, MID1,
ADO, MIPEP, FTO, COX7A1, TMC5, PDZRN3, CBR3, NOTCH2NLA, MLPH, TPSAB1, CPS1, EMILIN1, ASB13, AGTR1, ADCY2, COL16A1, STK10, PDZD8, CKM, CDC42EP4, THBS4, ATP2A2, GLB1L2, CDCA4, AKR7A3,
IGF1, TTC39A, ECI2, SACS, TMT1A, TM9SF3, PPM1H, GSTT2, PCOLCE, KRT2, CCN2, PPP1R2, TECR, CPA3, MAOB, SERPINF1, ENO3, AEBP1, CIT, NES, ALDH4A1, KLHL41, ARID4A, NEFH, RPA3,
ERLIN2, ALCAM, CYP4B1, DLK1, ABHD2, NCAPD3, NUP85, RRM1, NPAT, ZCCHC24, MGP, ALOX5, NFATC3, GSTP1, SPCS3, CD36, TST, FBLN5, TBC1D4, PYGM, PID1, ZW10, ACACA, NME4, SPARC,
BDH1, LCN2, IRS2, PGAP2, PRKCA, DUSP22, CHPT1, BPHL, CEP15, ARL3, XYLT1, MACROD1, AQP1, IMPDH2, SORL1, ECI1, PTPRZ1, CSTPP1, NUDT4, CREB3L1, OGN, LMNB2, GPX2, ACTC1, FAM111A,
GMDS, TNNI1, NUSAP1, SHLD2, MYL11, CYBA, DHCR24, SYNM, ARIH1, FOXM1, IGFBP4, LANCL1, BGN, NUCKS1, TMEM164, HBB, MYL2, TPPP3, FKBP14, SRI, ACSBG1, SLC44A4, TUBA1A, MFAP2, CDKN1B,
DLGAP5, EFHD2, ARG1, LGALS1, MYH2, CRYM, NEK2, SLC5A1, HNRNPA3, LTBP2, GINS2, KRT20, PTPRN2, GUSB, SEMA5A, PRG2, PCYOX1L, DSG1, CDH1, LYZ, RNF43, GLOD4, BUB3

Gene set: UNC93B1
unc-93 homolog B1 (C. elegans). This gene encodes a protein that is involved in innate and adaptive immune response by regulating toll-like receptor signaling. The encoded protein traffics nucleotide sensing toll-like receptors to the endolysosome from the endoplasmic reticulum. Deficiency of the encoded protein has been associated with herpes simplex encephalitis. [provided by RefSeq, Feb 2014] (NCBI Entrez Gene Database, 81622)
Link: https://ncbi.nlm.nih.gov/gene/81622
